IFT20
Homo sapiens, Harmonizome dataset CM4AI KOLF21J CRISPRi Gene Perturbation Atlas

intraflagellar transport 20. This gene encodes a intraflagellar transport protein important for intracellular transport. The encoded protein forms part of a complex involved in trafficking of proteins from the Golgi body, including recycling of immune signalling components (Finetti et al., PubMed: 19855387). This gene is part of a complex set of sense-antisense loci that may be co-regulated. Alternatively spliced transcript variants encoding multiple isoforms have been observed for this gene. A pseudogene of this gene is located on the long arm of chromosome 14.[provided by RefSeq, Jun 2012] (NCBI Entrez Gene Database, 90410)

Set type: gene perturbation
Association: gene-gene perturbation associations by differential expression of gene A following perturbation of gene B
Measurement: gene expression by RNA-seq

Increased expression (260):
FLI1, LTBP2, GLYCTK, TAF9B, EBF2, RAD51AP2, PIH1D2, BTNL9, DPRX, GDF9, SLC52A1, CD52, PCDHB13, ANKRD33, KCNMB1, ARHGAP30, GJB1, IL17C, CLEC19A, FRMPD1, TOMM20L, THEM5, CD8B, GRHL3, PLCXD3,
TREH, GUCY1A1, PTPN22, SFRP5, GRM6, HJV, C1orf232, ANKRD42-DT, SKOR2, CCNB3, C17orf113, OR2AG1, PNMA5, LOC122526780, PGBDF, SSTR1, TM4SF5, CFAP276, FPR2, KLHL34, H4C12, H4C15, MS4A4E, AKR1C2, SLC35G6,
CCL5, FAM240C, ZC3H11C, ATOH1, ADAMTSL5, GLRA3, RGPD3, RGPD2, PARP10, KIAA2012, CELA1, S100A1, OR9H1, GABRA6, LRRC55, UCP3, KCNJ1, SLC22A13, CIROZ, OLIG1, SIGLEC7, CATSPERH, SLC30A4, PTK6, ERAS,
SPRR2F, SPATA31C2, LTB, WNT9B, GDF7, DUSP8, CXCL13, VN1R1, ST6GALNAC1, ROPN1B, CNTN6, CLEC6A, GDF10, TBC1D3L, APOBEC3H, TMPRSS5, DOK2, TSPAN1, TAF1L, F5, ARL14EPL, FRK, SAMD11, C10orf67, SLC22A25,
OR51B5, MYOCOS, POLR2J2, ITK, PCDHA6, MAJIN, OR2A5, OR2AT4, NPIPB9, IL1R1, CCR9, GJD2, SLC12A3, APOBEC4, MIP, MCHR2, MIA, PCDHGA9, LBHD1, TMEM86A, PCDHGB5, CCDC154, GFI1B, GAGE10, CLIC5,
MR1, CXCR5, CAMK2A, ADAM7, LAIR1, FBXO39, SLC25A52, C17orf107, APOL6, RERGL, FGF18, ABCA13, KIF4B, PRND, SCGB1A1, ERMN, CNTF, LRRC36, FAM177B, NIPAL4, CCNI2, CSF1R, LGALS14, LGALS12, GFY,
CNR2, PPP1R27, SLC36A2, RIIAD1, PDK4, ADGRD2, CTSE, TAGAP, CPA2, APOC4, C22orf42, SEL1L2, IL40, GRIN3A, FGR, LSMEM1, SMIM17, TMEM31, DES, OR2B11, PRR22, ABCA4, LANCL3, GRAPL, ARSH,
GPAT2, SYTL4, HTR4, TMPRSS13, GPRC5D, MMP12, NPC1L1, ZPLD1, ANKRD2, ZNF648, FAM181B, TRPM2, VPREB3, TAS2R19, TRPC5OS, ADRA1A, APOA1, TMEM221, TSKS, NLRP9, CLEC14A, POPDC2, TWIST1, SMCO3, SLC10A6,
GNRHR, KLB, TUBA8, C7orf78, GET3, DUSP14, MED22, DUSP11, CLSTN1, SPRING1, TIMM50, LONP1, TIMM44, TPP1, ELOC, LRRC51, AGPS, ATG5, PNMT, PRH1-TAS2R14, ANTXR2, CNRIP1, GPR83, ACTL8, MAP3K20,
PEX2, PCDHB10, ACP4, AKT1, SLAIN1, LAMTOR5, SNX25, TCF25, CKB, PSMB6, MASP2, APOM, DIABLO, NECAB2, PPARGC1A, ASB14, PLEKHN1, BBS2, SNX30, TOPORS, CLTA, DDR1, ADAMTS16, ADGRB3, RETSAT,
FN1, C8orf82, TAF2, GCLM, MOCS3, OSBPL6, PDPN, HLA-DPB1, TMEM132A, NRARP

Decreased expression (110):
RASD1, GPR87, ASMT, ARSD, CD38, FNDC7, LILRB3, CPT1B, KCNJ12, DUSP9, GNG8, DENND6B, NHLH2, FAM110D, GEMIN2, SOST, ACADL, CXCR2, HORMAD2, SERPINA10, PLB1, AWAT1, MOG, CFAP99, DDX47,
VWF, LHCGR, CFAP107, BTNL2, ALOX15, HCK, ABCC3, SMIM45, SUCLA2, AOAH, HID1, RAPGEF3, PNCK, BEND5, TMEM108, COL18A1, GNB2, TMEM135, MOCS1, XRCC2, ACSL4, CLTC, RABGGTA, CBFA2T3, PLA2G4A,
ASAH1, FCRL5, SCARA5, CEACAM19, TRAF5, KLC4, PCDHGA5, PKD2L2, SEC16A, MAP1LC3A, AOX1, C1orf198, SESTD1, SETX, IFT20, SIRT1, ETV6, GFPT2, SESN2, MMD2, C6orf52, ELF2, PGS1, NAPEPLD, HYCC1,
RABGEF1, SUGP1, PSMC5, DBP, CACNA1E, IL17RC, PANK4, PLEKHF2, COL4A3, LAMB2, CUX1, KLHL24, SLC7A10, NRBP1, ALDH9A1, PLBD2, TMEM138, KCTD5, SOCS7, MDFI, RPRML, BRI3BP, PARG, DKK3, CRYM,
ARMCX3, COL9A1, AGAP4, MPPED1, GAREM2, ACTR3, PODXL2, ATP13A2, PCNA, RDH13
